Gene list: CRCGN014_HEPG2_3H:F08
Species: Homo sapiens
Database: Harmonizome dataset Carcinogenome Chemical Perturbation Carcinogenicity Signatures
Description: UnTrt perturbation at 3 h in HEPG2 (Carcinogenome)
Set type: small molecule perturbation
Association: gene-small molecule perturbation associations by differential expression of gene following small molecule perturbation
Measurement: gene expression by L1000 assay

Increased expression (28):
CYCS, NUDT9, SKIC8, BACE2, HERC6, HOXA10, P4HTM, CTSL, SNAP25, E2F2, DYNLT3, CHMP6, RPP38, CLPX, RRS1, NOTCH1, LYN, COG4, TIPARP, TIAM1, ANO1, TXNL4B, HLA-DRA, TIMM17B, IKZF1,
CHEK2, EPN2, COX6C

Decreased expression (11):
PCNA, TLCD3A, EIF5, CASP7, SLC7A5, ST6GALNAC2, ZNF586, PPP2R5E, NRIP1, CCNB2, UBE3C
